Organism: Homo sapiens
Source: Enrichr library LINCS L1000 Chem Pert
Set type: genes differentially expressed after treatment with a drug or compound
Resource: https://clue.io/

Up-regulated or higher (136):
- BIRC2 (baculoviral IAP repeat containing 2)
- CCNB2 (cyclin B2)
- RFPL2 (ret finger protein like 2)
- PAX4 (paired box 4)
- BLTP1 (bridge-like lipid transfer protein family member 1)
- EIF3M (eukaryotic translation initiation factor 3 subunit M)
- APBA1 (amyloid beta precursor protein binding family A member 1)
- HSD17B11 (hydroxysteroid 17-beta dehydrogenase 11)
- SLC38A6 (solute carrier family 38 member 6)
- PPARG (peroxisome proliferator activated receptor gamma)
- LHX2 (LIM homeobox 2)
- C11orf71 (chromosome 11 open reading frame 71)
- HOMER2 (homer scaffold protein 2)
- ITGB3 (integrin subunit beta 3)
- GNA15 (G protein subunit alpha 15)
- ADCY2 (adenylate cyclase 2)
- RAP1GAP (RAP1 GTPase activating protein)
- SLC29A1 (solute carrier family 29 member 1 (Augustine blood group))
- CEP76 (centrosomal protein 76)
- ZC3H7B (zinc finger CCCH-type containing 7B)
- ACTL7A (actin like 7A)
- ATXN10 (ataxin 10)
- NQO2 (N-ribosyldihydronicotinamide:quinone dehydrogenase 2)
- GTF2H3 (general transcription factor IIH subunit 3)
- COPZ2 (coat protein complex I subunit zeta 2)
- SLC3A2 (solute carrier family 3 member 2)
- APC2 (APC regulator of Wnt signaling pathway 2)
- ARHGEF3 (Rho guanine nucleotide exchange factor 3)
- BBS4 (Bardet-Biedl syndrome 4)
- MNAT1 (MNAT1 component of CDK activating kinase)
- CCDC25 (coiled-coil domain containing 25)
- APOE (apolipoprotein E)
- SSTR3 (somatostatin receptor 3)
- CPD (carboxypeptidase D)
- SLC27A3 (solute carrier family 27 member 3)
- PLP1 (proteolipid protein 1)
- FN1 (fibronectin 1)
- ERC2 (ELKS/RAB6-interacting/CAST family member 2)
- BCKDK (branched chain keto acid dehydrogenase kinase)
- DICER1 (dicer 1, ribonuclease III)
- AKR1B1 (aldo-keto reductase family 1 member B)
- PPM1G (protein phosphatase, Mg2+/Mn2+ dependent 1G)
- AKT1 (AKT serine/threonine kinase 1)
- C19orf53 (chromosome 19 open reading frame 53)
- BPESC1 (blepharophimosis, epicanthus inversus and ptosis candidate 1)
- APOO (apolipoprotein O)
- GHR (growth hormone receptor)
- NR2F6 (nuclear receptor subfamily 2 group F member 6)
- PMPCA (peptidase, mitochondrial processing subunit alpha)
- HLTF (helicase like transcription factor)
- BRAP (BRCA1 associated protein)
- CD8A (CD8 subunit alpha)
- CTBP2 (C-terminal binding protein 2)
- MAIP1 (matrix AAA peptidase interacting protein 1)
- CD44 (CD44 molecule (IN blood group))
- ALOX5AP (arachidonate 5-lipoxygenase activating protein)
- PRCP (prolylcarboxypeptidase)
- CEP83 (centrosomal protein 83)
- SLC30A10 (solute carrier family 30 member 10)
- IGFBP1 (insulin like growth factor binding protein 1)
- AURKA (aurora kinase A)
- CLDN7 (claudin 7)
- RFX1 (regulatory factor X1)
- PLXNA1 (plexin A1)
- LAP3 (leucine aminopeptidase 3)
- DLEC1 (DLEC1 cilia and flagella associated protein)
- UTP14A (UTP14A small subunit processome component)
- UBE2C (ubiquitin conjugating enzyme E2 C)
- EPOR (erythropoietin receptor)
- CDKL3 (cyclin dependent kinase like 3)
- CCDC81 (coiled-coil domain containing 81)
- GRN (granulin precursor)
- KIF5C (kinesin family member 5C)
- ST3GAL6 (ST3 beta-galactoside alpha-2,3-sialyltransferase 6)
- TANK (TRAF family member associated NFKB activator)
- NPBWR2 (neuropeptides B and W receptor 2)
- SLC22A1 (solute carrier family 22 member 1)
- AP2S1 (adaptor related protein complex 2 subunit sigma 1)
- MPC2 (mitochondrial pyruvate carrier 2)
- BMP3 (bone morphogenetic protein 3)
- CCDC7 (coiled-coil domain containing 7)
- PAPPA2 (pappalysin 2)
- DCAF11 (DDB1 and CUL4 associated factor 11)
- RHOV (ras homolog family member V)
- CNPPD1 (cyclin Pas1/PHO80 domain containing 1)
- CCDC144A (coiled-coil domain containing 144A)
- TLCD3A (TLC domain containing 3A)
- CDKN2D (cyclin dependent kinase inhibitor 2D)
- SPINK2 (serine peptidase inhibitor Kazal type 2)
- RARB (retinoic acid receptor beta)
- HS3ST3A1 (heparan sulfate-glucosamine 3-sulfotransferase 3A1)
- HEBP1 (heme binding protein 1)
- SIRT3 (sirtuin 3)
- CD3E (CD3 epsilon subunit of T-cell receptor complex)
- BCR (BCR activator of RhoGEF and GTPase)
- EPS8 (EGFR pathway substrate 8, signaling adaptor)
- ACTG1 (actin gamma 1)
- PMP22 (peripheral myelin protein 22)
- ARHGAP35 (Rho GTPase activating protein 35)
- APEH (acylaminoacyl-peptide hydrolase)
- ANXA11 (annexin A11)
- AASS (aminoadipate-semialdehyde synthase)
- ITSN2 (intersectin 2)
- PLS1 (plastin 1)
- ERAL1 (Era like 12S mitochondrial rRNA chaperone 1)
- COLGALT2 (collagen beta(1-O)galactosyltransferase 2)
- HNF4G (hepatocyte nuclear factor 4 gamma)
- CCL25 (C-C motif chemokine ligand 25)
- HGD (homogentisate 1,2-dioxygenase)
- FAIM (Fas apoptotic inhibitory molecule)
- STIMATE (STIM activating enhancer)
- NOSIP (nitric oxide synthase interacting protein)
- HLF (HLF transcription factor, PAR bZIP family member)
- CD300A (CD300a molecule)
- PODXL (podocalyxin like)
- C5 (complement C5)
- ADH5 (alcohol dehydrogenase 5 (class III), chi polypeptide)
- CHRNA9 (cholinergic receptor nicotinic alpha 9 subunit)
- NKAPD1 (NKAP domain containing 1)
- PLXDC1 (plexin domain containing 1)
- PLCE1 (phospholipase C epsilon 1)
- AQP4 (aquaporin 4)
- CD86 (CD86 molecule)
- IGHM (immunoglobulin heavy constant mu)
- HDGFL3 (HDGF like 3)
- ARHGAP33 (Rho GTPase activating protein 33)
- PLSCR2 (phospholipid scramblase 2)
- CASC3 (CASC3 exon junction complex subunit)
- PNLIPRP2 (pancreatic lipase related protein 2 (gene/pseudogene))
- FLJ42627 (uncharacterized LOC645644)
- RETREG2 (reticulophagy regulator family member 2)
- EN1 (engrailed homeobox 1)
- CAPRIN1 (cell cycle associated protein 1)
- HSPH1 (heat shock protein family H (Hsp110) member 1)
- CRELD2 (CRELD disulfide isomerase 2)
- BCL10 (BCL10 immune signaling adaptor)

Down-regulated or lower (42):
- MPP3 (MAGUK p55 scaffold protein 3)
- ITPKA (inositol-trisphosphate 3-kinase A)
- PRKCI (protein kinase C iota)
- FAM184A (family with sequence similarity 184 member A)
- OXCT1 (3-oxoacid CoA-transferase 1)
- TNFRSF4 (TNF receptor superfamily member 4)
- EGFR (epidermal growth factor receptor)
- OXA1L (OXA1L mitochondrial inner membrane insertase)
- PVR (PVR cell adhesion molecule)
- H2AC8 (H2A clustered histone 8)
- ARL4C (ARF like GTPase 4C)
- AMDHD2 (amidohydrolase domain containing 2)
- FZR1 (fizzy and cell division cycle 20 related 1)
- DYRK1B (dual specificity tyrosine phosphorylation regulated kinase 1B)
- LSR (lipolysis stimulated lipoprotein receptor)
- GZMK (granzyme K)
- SNHG20 (small nucleolar RNA host gene 20)
- CTSE (cathepsin E)
- PRUNE1 (prune exopolyphosphatase 1)
- HROB (homologous recombination factor with OB-fold)
- NPY4R (neuropeptide Y receptor Y4)
- AAGAB (alpha and gamma adaptin binding protein)
- ASB1 (ankyrin repeat and SOCS box containing 1)
- CEBPB (CCAAT enhancer binding protein beta)
- DEGS1 (delta 4-desaturase, sphingolipid 1)
- CNIH1 (cornichon family member 1)
- PRR5 (proline rich 5)
- KTN1 (kinectin 1)
- CALM1 (calmodulin 1)
- AOX1 (aldehyde oxidase 1)
- FERMT2 (FERM domain containing kindlin 2)
- CHML (CHM like Rab escort protein)
- IGF2R (insulin like growth factor 2 receptor)
- IGFALS (insulin like growth factor binding protein acid labile subunit)
- CCNC (cyclin C)
- LMAN1 (lectin, mannose binding 1)
- HUS1 (HUS1 checkpoint clamp component)
- DCAF8 (DDB1 and CUL4 associated factor 8)
- GNB1 (G protein subunit beta 1)
- FEZ2 (fasciculation and elongation protein zeta 2)
- RPN1 (ribophorin I)
- CROCCP3 (CROCC pseudogene 3)

Set: CPC007 A375 6H-BRD-A47816767-10.0
